Organism: Homo sapiens
Source: Harmonizome dataset LINCS L1000 CMAP Chemical Perturbation Consensus Signatures
Set type: small molecule perturbation
Association: gene-small molecule associations by differential expression of gene following small molecule perturbation
Measurement: gene expression by L1000 assay

Increased expression (3):
- UBQLN2 (ubiquilin 2)
- PUF60 (poly(U) binding splicing factor 60)
- CASP10 (caspase 10)

Decreased expression (2):
MAP7, SYTL2

Gene set: bacitracin
A mixture of at least nine closely related homodetic cyclic peptides produced by Bacillus subtilis and B. licheniformis, which is particularly active against Gram-positive bacteria. (Chemical Entities of Biological Interest Ontology, CHEBI_28669)
